Organism: Homo sapiens
Source: Enrichr library LINCS L1000 Chem Pert
Set type: genes differentially expressed after treatment with a drug or compound
Resource: https://clue.io/

Up-regulated or higher (28):
PPARG ODR4 RFX1 CAMK2B SNCA BBIP1 ITIH4 EI24 CCR1 APEH ADH5 CMAS NPR2 DSG2 NAXD API5 ADD3 GNAI3 CLCNKB CHPF2 CBFA2T2 HIC2 ITPR1 DEFB1 ADAP1
APOA1 CHRDL1 BATF

Down-regulated or lower (11):
CD33, DLGAP1, ZSCAN5A, LHCGR, CDKN2A, PAFAH1B3, ZSCAN2, BZW1, BSPRY, DUSP3, ITCH

Set: CPC019 PC3 24H-BRD-K20123385-10.0
